Organism: Homo sapiens
Source: Harmonizome dataset Tahoe Therapeutics Tahoe 100M Perturbation Atlas
Set type: drug perturbation
Association: gene-drug perturbation associations by differential expression of gene following drug perturbation
Measurement: gene expression by RNA-seq

Increased expression (100):
LMO7, ITGA2, LDHA, AKAP13, TRIO, STC1, DST, PTK2, FNDC3B, MEF2A, BNIP3L, ATP1B1, KLF5, GPRC5A, MBNL1, TSC22D1, ITGA6, SLC38A2, RASAL2, MYOF, ARHGAP21, ERC2, MAP4K4, DOCK5, TBL1XR1,
HSP90B1, PICALM, ASPH, PHLDB2, LAMC1, CTTN, MKLN1, RICTOR, KTN1, FRMD6, AOPEP, EGFR, CSNK1A1, APP, CD44, NAP1L1, ITCH, IBTK, FAM107B, BCAR3, SEPTIN7, SMG1, CRIM1, UBC, ABL2,
ASAP2, APLP2, CANX, DSCAM, PLS3, RTN4, RAB10, SLC5A3, HSP90AB1, ATP2B4, PPFIBP1, RNF145, NAB1, HIVEP2, ANKIB1, HSPD1, HERC4, FMNL2, P4HA1, SEC31A, PTPN12, ZFAND3, CAV1, CDC73, OSBPL3,
LNPEP, PAN3, MED13L, ANKRD17, SQLE, PARD3, OXSR1, ZNF292, RBMS1, NR3C1, SEMA3C, HSP90AA1, COPA, TBC1D8, OSBPL8, PDIA6, ITGAV, DYRK1A, CEMIP, ESYT2, BZW1, PTPN14, SLC35F3, BARX2, ZSWIM6

Decreased expression (100):
- IL1RAPL1 (interleukin 1 receptor accessory protein like 1)
- TMSB10 (thymosin beta 10)
- GAPDH (glyceraldehyde-3-phosphate dehydrogenase)
- RPS21 (ribosomal protein S21)
- NDRG1 (N-myc downstream regulated 1)
- RPS6 (ribosomal protein S6)
- SULF1 (sulfatase 1)
- DPYD (dihydropyrimidine dehydrogenase)
- MT2A (metallothionein 2A)
- TMSB4X (thymosin beta 4 X-linked)
- TIMP3 (TIMP metallopeptidase inhibitor 3)
- IFITM1 (interferon induced transmembrane protein 1)
- IFITM3 (interferon induced transmembrane protein 3)
- EGR1 (early growth response 1)
- ZC3HAV1 (zinc finger CCCH-type containing, antiviral 1)
- HLA-B (major histocompatibility complex, class I, B)
- RPS19 (ribosomal protein S19)
- RPL34 (ribosomal protein L34)
- LOC112694756 (uncharaterized LOC112694756)
- RPLP1 (ribosomal protein lateral stalk subunit P1)
- RPS13 (ribosomal protein S13)
- RPLP2 (ribosomal protein lateral stalk subunit P2)
- RPL11 (ribosomal protein L11)
- S100A9 (S100 calcium binding protein A9)
- S100A10 (S100 calcium binding protein A10)
- SQSTM1 (sequestosome 1)
- RPS27 (ribosomal protein S27)
- RPL12 (ribosomal protein L12)
- OSMR (oncostatin M receptor)
- MTSS1 (MTSS I-BAR domain containing 1)
- RPL35A (ribosomal protein L35a)
- LDLR (low density lipoprotein receptor)
- LMNA (lamin A/C)
- IFIT2 (interferon induced protein with tetratricopeptide repeats 2)
- S100A2 (S100 calcium binding protein A2)
- MECOM (MDS1 and EVI1 complex locus)
- B2M (beta-2-microglobulin)
- RPL19 (ribosomal protein L19)
- ACTN4 (actinin alpha 4)
- RPL8 (ribosomal protein L8)
- ID1 (inhibitor of DNA binding 1)
- SOD2 (superoxide dismutase 2)
- RPL36 (ribosomal protein L36)
- IRF1 (interferon regulatory factor 1)
- RIN2 (Ras and Rab interactor 2)
- HM13 (histocompatibility minor 13)
- PPDPF (pancreatic progenitor cell differentiation and proliferation factor)
- WARS1 (tryptophanyl-tRNA synthetase 1)
- RPL5 (ribosomal protein L5)
- NFATC2 (nuclear factor of activated T cells 2)
- ABI3BP (ABI family member 3 binding protein)
- S100A4 (S100 calcium binding protein A4)
- PRSS23 (serine protease 23)
- CLIC4 (CLIC family member 4)
- ZNFX1 (zinc finger NFX1-type containing 1)
- TPM4 (tropomyosin 4)
- RPS14 (ribosomal protein S14)
- RPL23 (ribosomal protein L23)
- LAMA5 (laminin subunit alpha 5)
- RIGI (RNA sensor RIG-I)
- RPS3 (ribosomal protein S3)
- GUK1 (guanylate kinase 1)
- FLNA (filamin A)
- RPS29 (ribosomal protein S29)
- ANXA2 (annexin A2)
- RALY (RALY heterogeneous nuclear ribonucleoprotein)
- ADIRF (adipogenesis regulatory factor)
- RPL28 (ribosomal protein L28)
- HLA-A (major histocompatibility complex, class I, A)
- DDX60L (DExD/H-box 60 like)
- CNRIP1 (cannabinoid receptor interacting protein 1)
- DHRS3 (dehydrogenase/reductase 3)
- RPS16 (ribosomal protein S16)
- RPL35 (ribosomal protein L35)
- RPL7 (ribosomal protein L7)
- EMP1 (epithelial membrane protein 1)
- RPL39 (ribosomal protein L39)
- SEMA5A (semaphorin 5A)
- RPL7A (ribosomal protein L7a)
- RPS8 (ribosomal protein S8)
- RPL31 (ribosomal protein L31)
- COX4I1 (cytochrome c oxidase subunit 4I1)
- ITGB4 (integrin subunit beta 4)
- TNFRSF10D (TNF receptor superfamily member 10d)
- FSCN1 (fascin actin-bundling protein 1)
- ZMYND8 (zinc finger MYND-type containing 8)
- DDX60 (DExD/H-box helicase 60)
- HELZ2 (helicase with zinc finger 2)
- THBD (thrombomodulin)
- SEMA4B (semaphorin 4B)
- RPS23 (ribosomal protein S23)
- PARP14 (poly(ADP-ribose) polymerase family member 14)
- S100A6 (S100 calcium binding protein A6)
- STAT1 (signal transducer and activator of transcription 1)
- PTMA (prothymosin alpha)
- RPL32 (ribosomal protein L32)
- IFIH1 (interferon induced with helicase C domain 1)
- FAF1 (Fas associated factor 1)
- SCD (stearoyl-CoA desaturase)
- PSMA7 (proteasome 20S subunit alpha 7)

Set: Gemfibrozil_Hs 766T
Gemfibrozil perturbation in Hs 766T cell line (Tahoe Therapeutics)
